# 11-Dichloroethene-600 mg/kg in Water-Rat-Liver-5d

Organism: Rattus norvegicus
Source: Enrichr library DrugMatrix
Set type: genes differentially expressed in rat or human cells and tissues after a compound
Resource: https://ntp.niehs.nih.gov/drugmatrix/

Up-regulated or higher (301):
Smad5, Smim7, Cope, Snrnp25, Uqcrh, Chst10, Cyp7a1, Zc3h15-ps3, C4bpb, Capn15, Atp5f1c, Arl6ip5, Retsat, Tmem183a, Map2k5, Akr1c14, Erap1, Tle1, Mrpl41, Nqo1, Olr1, Atp6v1c1, Asxl1, LOC120101643, Urod,
Adora3, Fkbp11, Aspg, Chdh, Brk1, Ibsp, Apoe, Churc1, Hnrnpk, Psmd5, Amfr, Atf3, Plac8, Ang, Popdc2, Rida, Rps5, Katnbl1, Phpt1, Lipc, Anapc2, Pklr, Faap24, Ephx2, Isca2,
Klf6, Rtcb, Tnfsf12, Rps15, Mtrf1l, Nop10, Uqcc2, Ndufs6, Mgat3, C2, Coq3, Mmp2, Gch1, Rai14, Ndufb8, Enc1, Clta, RGD1564906, Dusp2, Tyrobp, Commd6, Gls2, Tfam, Banf1, Sod1,
Tspan31, Mmp14, Rps20, Uox, Clk4, Upb1, Akap17a, Fdft1, Cops9, As3mt, Ilk, Mtx2, Copz2, Spcs3, Irf9, Psma6, Nedd8, Eef1b2, Nsdhl, Use1, Ldha, Kmo, Spp2, Mrpl11, Snrpel1,
Scn4a, Rps17, Aasdhppt, Itih4, Ndufa3, Fads2, Timm10b, Selenoh, Vps51, Ftcd, Ran, Ndufb5, Hrg, Apoa1, Nfe2l2, Id2, Tbca, Fetub, Tmem208, Dhrs7, Dio1, Nlgn2, Hspe1, Serpina3c, Pts,
Dph3, Rps19, Btg2, Babam2, Fmo3, Aldh6a1, Rps7-ps20, Vmp1, Crem, Hebp1, Psmb4, Timm10, Ghdc, Rnaset2, C1qc, Pmpca, Itih3, Nupr1, Atp5f1a, Asic3, C1qb, Park7, Fabp1, Acly, RGD1561181,
C1qa, Gchfr, Tmem150a, Psma5, Armc5, Mst1, Txn1, Atp5mf, Agt, Eif3h, Tm9sf2, Rpl35a, Ppp4r3a, Gsta2, Khdc4, Krcc1, Ip6k1, Fcna, Sar1b, Rab17, Bola1, Jun, Dhrs3, Inhbe, Ndufb7,
Nme2, Sdc2, Apeh, Lactb2, Ndufs2, Septin9, Pon2, Armc10, Gtf2h5, Chchd3, Pdcd2, Isyna1, Atp5po, Dgat2, Chpt1, Pxmp2, Pfdn1, Ipo7, Fmo5, Serpini2, Alb, Herpud1, Tob2, Tmem256, Rpsa,
Fbxw5, Acta2, Hexa, Naxd, Pld2, Icam1, P4hb, Fasn, Ptpn21, Bri3, Rpl29, Sptlc1, Asgr1, Rhog, Rbis, Gmfg, Hmgb1, Rnase4, Tmed9, Ccs, Cox7b, Papss1, Etfb, Mrps28, Psmd2,
Gck, St3gal6, Pop5, Rps10, Smpdl3a, Slc29a1, Trim28, Ttn, Ifrd1, Gsta3, Mpst, Cd63, Emc3, Glod5, Cnot10, Rbm8a, Hp, Itpa, Atg12, Timm8a1, Jtb, Decr1, Mrpl27, Depp1, Bckdhb,
Smpd1, Slpi, Adra2b, Nptxr, Pabir1, Ltap1, Clpx, Cyp3a18, Cops4, Tgoln2, Sts, Ppcs, Acat1, Comt, Hnrnpm, Cops2, Ube2l6, RGD1565157, Sdf4, C3, Ugp2, Slco2b1, Tmbim6, Fmc1, Oaf,
Sec11c, Rps6, Rexo2, Ndufv2, Gadd45a, Dcxr, Rnls, Mrpl16, Rpl32, G6pc1, C1s, Os9, Ets2, Aif1, Rps3a, Atp1b3, Hsd17b10, Pgcka1, C10h5orf15, Zfp638, Glrx3, Hoga1, B3gnt7, Hdip1, Agxt2,
Eef1g

Down-regulated or lower (299):
Abcb11, Abcc6, Abhd14b, Acaa1b, Acaa2, Acadl, Acadvl, Acox2, Acsl1, Acsl4, Acy1, Adh1c, Adi1, Adtrp, Agrn, Ahcy, Ak3, Akr1a1, Akr7a3, Alcam, Aldh3a2, Ammecr1l, Apcs, Apoa2, Apoa5,
Apoc1, Araf, Arap1, Atp5f1d, Atp5mc3, Avpr1a, Baat, Bsg, C13h1orf115, C1qbp, C5h1orf210, Ca3, Canx, Cavin3, Cbr4, Ccdc47, Cd74, Cdc42, Cdh1, Cdh17, Cdk19, Cdo1, Cela1, Cert1, Ces1c,
Cfi, Chd7, Cib1, Cideb, Cisd1, Clp1, Clu, Coa5, Copb2, Cp, Cpq, Creg1, Cth, Ctsf, Cul3, Cxcl12, Cxxc5, Cyb5a, Cyp1a2, Cyp2a2, Cyp2c11, Cyp2c22, Cyp2c6, Cyp2e1, Cyp3a23-3a1,
Cyp51, Dab2ip, Dcn, Dcph1, Ddc, Ddx50, Ddx6, Dhtkd1, Dmgdh, Dnpep, Dpyd, Dpys, Dram2, Dusp11, Echs1, Eef2, Ehhadh, Ei24, Eif5, Ephx1, Esd, Etf1, Ethe1, F5, Fabp7,
Fads1, Fbp1, Fgb, Fh, Foxa2, Fth1, Fuca1, G0s2, Gamt, Gars1, Gbe1, Gda, Gdi2, Glul, Gnb1, Gnmt, Gpat4, Grpel1, Gspt1, Hacl1, Hadh, Hal, Hao2, Hmga2, Hmgn1,
Hprt1, Hsd17b12, Hsd17b2, Hsd17b6, HSD3B, Hspa5, Hspa8, Hypk, Immt, Inmt, Kcna2, Kdelr1, Khk, Pnp, Kynu, Lamp1, Lamp2, Lamtor2, Larp4b, Lcat, Ldhal1, Lhpp, Lias, Lman1, LOC100125365,
LOC679725, LOC685548, Lrig3, Lrp1, Ltbp4, Luc7l2, Mal2, Marchf6, Mbl1, Mgst1, Minpp1, Mogs, Mpnd, Mrps12, Mrps24, Msantd5, Msmo1, Mtch2, Mxd4, Myadm, Nap1l4, Ndufaf3, Ndufs7, Nedd4, Nfib,
Nipsnap3a, Nr1h2, Nrep, Osgin1, Otc, Pah, Papss2, Pcbp1, Pccb, Pck1, Pdia3, Pecr, Pemt, Pgap6, Pgrmc1, Phb2, Pigr, Plbd2, Plg, Plpp3, Pmvk, Pnpla2, Pon1, Ppa1, Ppp1r14a,
Ppp2ca, Ppp3ca, Prdx1, Prdx4, Prkd3, Proc, Prodh1, Prodh2, Prps1, Psma1, Psma4, Psmd3, Psmd4, Pxmp4, Rad23b, Rarres2, Rbp1, Rcbtb2, Rcl1, RGD1309362, RGD1563521, Rhot1, Rnf10, Rpl10, Rpl12,
Rpl23, Rpl39, Rpl6, Rps11, Rps8, Sc5d, Sccpdh, Scp2, Sdhb, Sec11a, Selenop, Serp1, Serpina10, Serpina11, Serpina3m, Serpina3n, Serpind1, Sert1, Sf3b2, Sft2d2, Shb, Shmt2, Slc22a1, Slc22a18, Slc22a7,
Slc25a30, Slc40a1, Slc66a2, Smim14, Snw1, Snx5, Sparc, Sptbn1, Srd5a1, Srrm2, Ssna1, Ssr2, Stac3, Stmn1, Stt3b, Stx5, SULT1C1, Sult1e1, Sult2a1, Sumo3, Swi5, Sypl1, Tagln2, Tarbp2, Tars1,
Tcp1, Timcc, Tle5, Tmem14c, Tmem167b, Tmem205, Tmem53, Tpt1, Tsen34, Tst, Tubb4b, Tubb5, Ube2b, Ugdh, Ugt2b15, Unc5a, Vegfa, Vkorc1, Wbp2, Wdr18, Wfdc2, Xylb, Ywhah, Znrf1
